CPC006 HEPG2 6H-mln4924-11.1
Homo sapiens, Enrichr library LINCS L1000 Chem Pert

Set type: genes differentially expressed after treatment with a drug or compound
Resource: https://clue.io/

Up-regulated or higher (80):
AASS, AHNAK, ALDOB, AMIGO2, AMT, AMZ2, ANKRD12, AP3D1, APBB2, API5, ARHGAP28, ARHGAP32, BIRC2, CAPN10, CAPZA2, CCDC106, CCDC144A, CCHCR1, CCL5, CD81, CDH3, CDHR1, CENPS, CEP97, CGREF1,
CHMP1B, CIB2, CLDN7, CLEC4M, CLN3, CNPY2, COX5A, CREBL2, CTBP2, DECR2, DERA, DICER1, DNAI2, DYRK1B, EDEM3, EIF3M, EP300, EPHX2, ERLIN1, FKBP1A, GABRB3, GADD45B, GLUL, GRM1, HCN2,
HDAC6, HEBP1, HLF, HLTF, INVS, ITGB3, ITSN1, JPT2, KIF5C, LOXL1, MEAK7, MVB12B, NEMP1, PHGDH, PKP3, PLEKHH3, PLS1, PRMT2IP, PTK2B, RAP2C, REEP5, RNF34, RRAGA, SH3BP5, SLC5A6,
SYNGR3, TCTN3, TOMM70, TP53, WWOX

Down-regulated or lower (41):
- CADM4 (cell adhesion molecule 4)
- L1CAM (L1 cell adhesion molecule)
- BEND5 (BEN domain containing 5)
- NIBAN1 (niban apoptosis regulator 1)
- CDK16 (cyclin dependent kinase 16)
- SHTN1 (shootin 1)
- AAK1 (AP2 associated kinase 1)
- ZNF821 (zinc finger protein 821)
- ABCA6 (ATP binding cassette subfamily A member 6)
- FUBP1 (far upstream element binding protein 1)
- AGRN (agrin)
- BBIP1 (BBSome interacting protein 1)
- PSMD10 (proteasome 26S subunit, non-ATPase 10)
- ADAMTS8 (ADAM metallopeptidase with thrombospondin type 1 motif 8)
- NEU2 (neuraminidase 2)
- P2RY13 (purinergic receptor P2Y13)
- PGM5 (phosphoglucomutase 5)
- RASA1 (RAS p21 protein activator 1)
- TOP2A (DNA topoisomerase II alpha)
- ABCC8 (ATP binding cassette subfamily C member 8)
- GOLGB1 (golgin B1)
- ABCC6 (ATP binding cassette subfamily C member 6)
- NFIB (nuclear factor I B)
- ATOSB (atos homolog B)
- ADAMTS7 (ADAM metallopeptidase with thrombospondin type 1 motif 7)
- CNTNAP1 (contactin associated protein 1)
- ZNF512B (zinc finger protein 512B)
- ABCA5 (ATP binding cassette subfamily A member 5)
- CCNC (cyclin C)
- GAR1 (GAR1 ribonucleoprotein)
- MOG (myelin oligodendrocyte glycoprotein)
- KLHDC8A (kelch domain containing 8A)
- ARMCX6 (armadillo repeat containing X-linked 6)
- RTN3 (reticulon 3)
- ICAM3 (intercellular adhesion molecule 3)
- HESX1 (HESX homeobox 1)
- CCR1 (C-C motif chemokine receptor 1)
- CHML (CHM like Rab escort protein)
- BLOC1S1 (biogenesis of lysosomal organelles complex 1 subunit 1)
- GBE1 (1,4-alpha-glucan branching enzyme 1)
- ASMT (acetylserotonin O-methyltransferase)
